Gene set: LJP006 HCC515 24H-AS-605240-10
Species: Homo sapiens
Database: Enrichr library LINCS L1000 Chem Pert
Set type: genes differentially expressed after treatment with a drug or compound
Resource: https://clue.io/

Up-regulated or higher (70):
ABAT ALDH1A1 ARHGDIB ARMCX3 ARMCX6 ATP1B1 C3 CAPN1 CD14 CFB CRYAB DAB2 DAPK1 DICER1 EGFL6 F13A1 FNDC3B FOLR1 GARRE1 GPX1 GSTA4 HMOX1 IFIT1 KCNJ16 KRT5
LAPTM5 LYN MAF MAGED1 MAGED2 MARCKS ME1 MIR22HG MTSS1 MUC1 MXRA5 NEAT1 NOTCH1 NR1D2 NRIP1 PEG3 PIK3R3 PLIN2 RETREG1 RHOBTB3 S100A8 SAT1 SCNN1A SEL1L3 SERPINA1
SGK1 SLC16A4 SLPI SMARCA1 SMPDL3A ST3GAL5 STAB1 SULT1A1 SWAP70 TMEM176B TMEM260 TNPO1 TRAK2 TXNIP UCP2 VTCN1 WIF1 XBP1 ZBTB38 ZNF91

Down-regulated or lower (47):
- IGFBP3 (insulin like growth factor binding protein 3)
- OLFM1 (olfactomedin 1)
- CA2 (carbonic anhydrase 2)
- SOX9 (SRY-box transcription factor 9)
- TPX2 (TPX2 microtubule nucleation factor)
- RRM2 (ribonucleotide reductase regulatory subunit M2)
- CCND1 (cyclin D1)
- IER3 (immediate early response 3)
- PLA2G2A (phospholipase A2 group IIA)
- DUSP6 (dual specificity phosphatase 6)
- GEM (GTP binding protein overexpressed in skeletal muscle)
- FZD7 (frizzled class receptor 7)
- MAD2L1 (mitotic arrest deficient 2 like 1)
- SPRY4 (sprouty RTK signaling antagonist 4)
- DUSP5 (dual specificity phosphatase 5)
- NIBAN1 (niban apoptosis regulator 1)
- CCNB2 (cyclin B2)
- CENPU (centromere protein U)
- MYC (MYC proto-oncogene, bHLH transcription factor)
- CCNA2 (cyclin A2)
- CCL5 (C-C motif chemokine ligand 5)
- SEMA3C (semaphorin 3C)
- GAL (galanin and GMAP prepropeptide)
- DTL (denticleless E3 ubiquitin protein ligase adapter)
- DNASE1L3 (deoxyribonuclease 1L3)
- FOSB (FosB proto-oncogene, AP-1 transcription factor subunit)
- ASPM (assembly factor for spindle microtubules)
- COCH (cochlin)
- CCL19 (C-C motif chemokine ligand 19)
- CXCL12 (C-X-C motif chemokine ligand 12)
- MYH11 (myosin heavy chain 11)
- MELK (maternal embryonic leucine zipper kinase)
- E2F2 (E2F transcription factor 2)
- EIF5A (eukaryotic translation initiation factor 5A)
- FXYD6 (FXYD domain containing ion transport regulator 6)
- YKT6 (YKT6 vesicular SNARE protein)
- COL6A2 (collagen type VI alpha 2 chain)
- EEF1A2 (eukaryotic translation elongation factor 1 alpha 2)
- DUSP4 (dual specificity phosphatase 4)
- PHLDA2 (pleckstrin homology like domain family A member 2)
- C7 (complement C7)
- FOSL1 (FOS like 1, AP-1 transcription factor subunit)
- PRC1 (protein regulator of cytokinesis 1)
- CXCL9 (C-X-C motif chemokine ligand 9)
- TMEM158 (transmembrane protein 158)
- PLK1 (polo like kinase 1)
- SPRY2 (sprouty RTK signaling antagonist 2)
